Set: CDK4 knockdown 96h PC3
Species: Homo sapiens
Database: Enrichr library L1000 Kinase and GPCR Perturbations
Set type: genes differentially expressed after knockdown, knockout, mutation or overexpression of the named gene
Resource: https://clue.io/

Up-regulated or higher (300):
FAM182B, MBL1P, NR2E3, MC3R, HES2, RPL23AP53, MSI1, KIF1C, BOK, INE1, BBS9, DENND6B, TAS2R3, KCNK13, SCN2B, MED25, DEPP1, NEUROG3, MTRF1L, RAB9A, LRP10, CNOT4, N4BP3, TMEM63A, C14ORF56,
FOXL1, OR10H2, KCNJ9, BORCS8, GPR157, SCT, SNTB2, OR3A3, MAPK4, ATAT1, CYP2U1, GFOD2, CPLX2, S1PR2, RFX3, OR2S2, TBX1, SLC16A8, MAP2K7, SMIM2, HTR7, MEAK7, POFUT2, FUT2, NYX,
RPL37, HOXA6, CYRIB, ANKRD55, MMP19, DKFZP434C153, SARDH, NGB, SNX13, DNAH17, CPNE6, CARD14, BRWD1, B3GALT5, LARGE1, CNTN2, RGS12, GRM5, KIR2DL1, PFKFB4, GRK1, BLCAP, POMT2, SLC12A4, C5AR2,
DHRS7, IZUMO4, CHRNE, H2AC4, SPTLC3, DHDDS, DKKL1, OR7E19P, GCNT4, RAI1, GPR45, ARVCF, HNF4A, TACR1, LINC01711, LLPH, KIR3DL3, MAG, UBXN1, C3orf18, PRKCQ, TUBB7P, RBP3, ATOSB, HACL2,
APC2, EDA, OMP, MAP1A, GNA15, FAM182A, VPS53, SOX15, HERC6, APOL5, MYH14, VWA7, HOXD9, SYT12, REEP2, GALR1, RAPSN, STAB2, TMEM143, PHLDB1, GABRR2, LOC100130741, CBARP, KIAA1654, NEURL1,
TMC7, MUC3A, PROZ, C13ORF41, LOC79999, HDLBP, CTF1, LAMA1, ZSCAN2, LINC02249, RSL24D1, PLAAT2, TMEM238L, IGSF9B, PITX3, KLF17P1, PHF20L1, SDK2, PIN4, B9D1, TRIM15, GFER, CASP9, NOX5, OSGIN1,
MYL10, ONECUT1, NPY2R, NBR2, CYP2W1, ULK4, TNFRSF13B, FUT5, NFATC4, SP4, SLC19A4P, FOXO4, KRT19P2, SLC52A1, EPS8L1, PKNOX2, AGRN, FABP2, TMEM40, RAB3A, PCDHA5, APC, CRYBG2, TSC22D4, CXCR4,
IFT54, SLC25A23, SUGP1, LRRC3, PACC1, UNKL, CMKLR1, KIR3DL1, PDX1, H1-6, VRTN, PPARD, SPAG8, MPPED1, ALX3, PCDHB12, ZNF175, GAS8-AS1, IL3, TBX4, DNAH2, ADRA1A, HSD17B7, HOXA5, GRAP,
IL5, TLL2, MYF5, PDLIM7, TMC6, SSTR3, DCAF4, GIPC1, TRIM62, PHF24, PHGDH, SH2D3A, SLC49A3, MEF2D, CCDC40, FOXL2, CHRNG, MASP1, LOC440792, KLHL35, ATP8B3, SP3P, BIN3-IT1, TAOK2, SLC2A4,
TRBC2, KXD1, ACTG1, PPP2R5B, CACNA1I, PLXNB3, IBA57, MAMLD1, KCNJ5, SFTPB, GABARAPL3, FSCN2, ZNF350, NPFFR1, HUNK, GNAT1, SAP30L-AS1, NEU2, AIPL1, H2AC18, ERICH1, H2AC15, ADGRD2, POU6F1, ZBP1,
OR7A17, TLE6, CNPY4, OR7A10, PITPNA, GPR107, OR7C1, PRAMEF12, TTLL3, PLSCR2, KIR2DL2, KCTD17, KIR2DL4, IL18BP, FGF3, FLJ11710, RS1, LOC399904, WRNIP1, EXD3, GRM7, SLC24A2, SP100, TBC1D29P, PVT1,
CT55, TNXB, DOCK9, ABHD8, FGF22, ACBD4, KIR2DS5, CYTH3, CACNA1C, CHRNA4, NFATC3, DNM2, PICK1, KIF25-AS1, PRKACG, RAVER2, MOG, NR5A1, SPIN2A, XCR1, TSR3, CLTB, SIGLEC8, GPR32, FETUB

Down-regulated or lower (300):
ABCD2, ACTB, ADAMTS20, ADCK2, ADRA1D, AGMAT, ANAPC1, APH1A, ARSB, ASB1, ASF1B, ASIP, ASMT, ASPM, ATF6B, ATP11A, ATP5F1A, AURKA, BIRC5, BRCA1, BRCA2, BTC, BUB1, C22orf46P, CACNA2D1,
CATSPERG, CCHCR1, CCNA2, CCNB1, CD28, CDC25A, CDC25C, CDCA8, CDH22, CDK1, CDK2, CDK4, CDT1, CDY1, CENPM, CEP152, CEP164, CEP55, CFAP68, CHAF1A, CHAF1B, CHRNA10, CHRNB4, CLN6, CRHR2,
CRYBA1, CTDSP2, CWF19L1, CYLC2, CYP2R1, DARS2, DCC, DCLRE1A, DDX28, DET1, DHFR, DHX34, DNMT1, DONSON, DPH5, DR1, DUS4L, E2F1, E2F8, EDDM3A, EEF1A1, EFCAB11, ELAC1, ERCC6L, ERCC8,
ESPL1, EXOSC1, FAM215A, FANCA, FANCC, FBXO5, FIP1L1, FLJ21369, FOSL1, FOXM1, FUT7, FZR1, GFI1B, GINS3, GJA9, GLYR1, GMEB2, GPATCH4, GPD2, GPHN, GRK2, GRM8, GSK3A, GTPBP10, GTSE1,
H2AX, H4C13, H4C6, HAUS5, HCN4, HCRT, HEXA-AS1, HIRIP3, HJURP, HMGB1, HMMR, HNRNPA3P1, HP1BP3, HS3ST3B1, HS6ST1, HSPA8, HYDIN, IFNA5, INTS7, INVS, IRGC, KALRN, KAT5, KHK, KIAA0408,
KIF11, KIF15, KIF20A, KIF20B, KIF4A, KIFC1, KL, KLHL22, KRTAP4-7, LIMD1, LINC00588, LINC00837, LOC100131298, LOC257152, LOC730227, MAP2K5, MBD3, MCF2L2, MCM10, MCM3AP, MCM4, MED16, MKI67, MLL4, MLLT10,
MLST8, MOCS3, MOS, MRPL12, MRPS18C, MSH6, MTNAP1, MYBL2, NBEA, NCAPH, NEIL3, NEK2, NEMP1, NEUROD2, NEUROD4, NFYC, NOL10, NOL12, NRDE2, NRF1, NUBP1, NUP188, OAZ1, OPRM1, OR2H2,
OR52A1, OR5I1, PARP1, PARPBP, PATZ1, PCDHA2, PCDHB1, PDE12, PLAGL2, PLK4, PML, POLA2, POLE, POLR3F, PPEF2, PPIA, PPIAL4A, PRDM10, PRDM16, PREX2, PRIM1, PRKAA2, PRODH2, PRPF19, PRPF6,
PRR3, PTBP1, PTPN14, PTTG2, PYGO1, QSER1, RAD17, RAD51, RAD54L, RARS2, RBBP9, RERE, RFC1, RFXAP, RNF32, RORB, RPL19, RPL23A, RPL24, RPL30, RPL39, RPL41, RPL7A, RPLP0, RPS10,
RPS14, RPS16, RPS18, RPS2, RPS23, RPS24, RPS3A, RPS4X, RPS5, RPS6, RPS9, RRM1, RRP1B, RUNX2, RXRB, SAFB, SCAND2P, SDHB, SKA1, SLC19A1, SLC22A14, SLC25A31, SLC26A10P, SLITRK5, SNRPC,
SNRPD3, SNUPN, SORCS3, SOX1, SOX30, SPAG5, SPTLC1, SRRT, SRSF1, SSRP1, STK11, TADA2A, TAF5, TARBP2, TBL1Y, TEX12, TIMELESS, TIMM9, TLL1, TMEM109, TMPO, TRAF3, TRIM3, TROAP, TSSK1B,
TTTY2, UBAP2L, UBE2C, UBE2L3, USP7, VN1R1, VPS26C, XRCC6, YAP1, ZBTB24, ZBTB33, ZCCHC4, ZNF202, ZNF236, ZNF253, ZNF335, ZNF343, ZNF391, ZNF41, ZNF473, ZNF549, ZNF614, ZNF682, ZSCAN12, ZSWIM1
